Organism: Homo sapiens
Source: Enrichr library LINCS L1000 Chem Pert
Set type: genes differentially expressed after treatment with a drug or compound
Resource: https://clue.io/

Up-regulated or higher (81):
LOC100508797, RIMS2, PPFIBP2, SQLE, ZZEF1, SPPL2B, PAGR1, PLXNB1, JUN, SRC, TNFAIP8, SLC22A1, ZNHIT1, HNRNPA3, CDC45, CD52, PDE4DIP, ERC2, BRD3OS, STK38, RFPL2, SLC38A7, CHAC1, DKFZP434A062, SSTR3,
SLC3A2, PODXL, ZZZ3, PHKA1, BNIP3, CEND1, DTNA, CFAP68, JPT2, ZNF93, CCR9, POLR1HASP, RPL31, SLC30A10, HYAL4, SLC29A1, VEGFA, HAVCR1, HSPA13, ATXN10, RNASEH2A, PLXNA1, ZP2, ZRSR2, CCKBR,
CEP76, PPIA, SPINK2, PLSCR2, BMAL1, PTPN12, ZPBP, PWP1, RPA2, ZNF84, DBI, TFEB, SRGN, PPP1R14B, ZNRF4, CRY2, IL22RA1, RFX1, MAP2K3, HMOX1, SPN, ZNF839, GRK6, HIP1R, SIKE1,
SRPK3, TBC1D1, NFIB, PLXDC1, SLC38A6, NRIP1

Down-regulated or lower (39):
- ADGRB1 (adhesion G protein-coupled receptor B1)
- AK2 (adenylate kinase 2)
- AKR1C1 (aldo-keto reductase family 1 member C1)
- AKT3 (AKT serine/threonine kinase 3)
- ANK2 (ankyrin 2)
- APIP (APAF1 interacting protein)
- ARHGEF7 (Rho guanine nucleotide exchange factor 7)
- ASB4 (ankyrin repeat and SOCS box containing 4)
- ATP9A (ATPase phospholipid transporting 9A)
- ATXN7L1 (ataxin 7 like 1)
- B3GNT1
- BAHD1 (bromo adjacent homology domain containing 1)
- CCDC33 (coiled-coil domain containing 33)
- CCDC40 (coiled-coil domain 40 molecular ruler complex subunit)
- CCHCR1 (coiled-coil alpha-helical rod protein 1)
- CD6 (CD6 molecule)
- CD80 (CD80 molecule)
- CEP85 (centrosomal protein 85)
- CLCN7 (Cl-/H+ antiporter 7)
- CLDN7 (claudin 7)
- CLN5 (CLN5 lysosomal BMP synthase)
- CRB1 (crumbs cell polarity complex component 1)
- DDX19A (DEAD-box helicase 19A)
- DNAL4 (dynein axonemal light chain 4)
- DSC3 (desmocollin 3)
- EHD1 (EH domain containing 1)
- FHL1 (four and a half LIM domains 1)
- FKBP1A (FKBP prolyl isomerase 1A)
- FOXG1 (forkhead box G1)
- GABBR2 (gamma-aminobutyric acid type B receptor subunit 2)
- GAL (galanin and GMAP prepropeptide)
- HNRNPDL (heterogeneous nuclear ribonucleoprotein D like)
- IFNA2 (interferon alpha 2)
- NTRK2 (neurotrophic receptor tyrosine kinase 2)
- PDGFA (platelet derived growth factor subunit A)
- SBSPON (somatomedin B and thrombospondin type 1 domain containing)
- SLC25A16 (solute carrier family 25 member 16)
- TNFRSF21 (TNF receptor superfamily member 21)
- VIPAS39 (VPS33B interacting protein, apical-basolateral polarity regulator, spe-39 homolog)

Set: CPC016 MCF7 6H-sb 202190-10.0
